Organism: Homo sapiens
Source: CM4AI KOLF21J CRISPRi Gene Perturbation Atlas, Harmonizome

Up-regulated genes (255):
NAT2, ACOX2, BRINP2, RBM34, SNX31, MTPN, GALK1, MYH13, SLC39A9, RTBDN, CFAP157, YPEL4, KLHL6, PNMA8C, WEE2, SCN3B, C17orf114, PKD2L1, CDYL2, LY6G6C, SLC16A11, IZUMO3, POF1B, AP3M2, CSTL1,
ZFP69, EGFLAM, IL12A, RUSC2, KLF1, CCDC154, STYXL2, OTULINL, UPK3B, ZACN, CLPSL1, TAS2R46, FAM131C, SCUBE2, TMIE, HRH4, ZNF555, PCDHB10, RAPSN, PPP1R42, NDNF, SIX2, SERPINB4, PCDHA1, C16orf54,
MARCOL, TMEM171, KCNB2, NR2F1, PKP1, IGFL3, WDR44, LGR5, ART1, SLC22A17, PDE1C, RAB36, DNAH1, CCDC78, MZB1, IFT57, SIM1, C3, CDHR4, XKR9, PGBDF, FAM186A, CYP4A22, ZNF441, TFCP2L1,
EPHB1, NTNG2, GUCY1B1, SLC9A2, ABCA13, LAMP3, SPATA32, TRAPPC2B, TMPRSS7, SLITRK1, LTBP2, HIC1, PSTPIP1, CCDC63, PHF24, RS1, LHX6, VSIG1, USH1G, PRR4, FDXACB1, PRSS55, WDR93, SMIM38, OTX1,
LY6L, EBF3, SNAP25, NPIPB8, PIK3C2G, SNAP23, MBD1, PRSS3, RPL3L, SLFN11, GPD1L, CNTN5, CABCOCO1, MELK, CATSPERZ, TIGD5, ADAM21, SHBG, FITM2, EFCC1, SUN2, P2RX7, SGSM1, MUC5B, PCDH20,
CNTNAP5, C1QTNF2, AKR1E2, DCBLD1, PRPS2, SPAG4, CFAP119, NKD2, ADORA2A, CLTRN, NXPH4, PABPC1L2A, CIMIP2A, LRRC10B, INO80B, MYADML2, NBPF10, PPP1R36, IHO1, ARL13A, THEMIS, THBD, FCRL5, HLA-G, MINDY1,
KRT3, FRS3, SLC17A7, SAMD5, IL1B, RAMP3, C9orf43, SLC22A1, ENOSF1, PRB3, MTMR2, MPP4, DHTKD1, NOD2, SPINK13, DRP2, ANAPC2, CLEC5A, SPOCK1, FMO3, TAF9B, INKA1, GBP6, LRRC66, HEMGN,
THAP7, CCDC120, SVIL, SSTR3, SUMO4, BRINP1, PNCK, CPHXL2, H3C3, PCDHGB1, SNTN, BRAT1, CYP26C1, MBOAT4, BCL2L10, SMPD3, ALK, MISP3, FRMPD1, TOR4A, ARHGEF12, CHRNG, LTB, KCTD5, IL2RB,
SLC25A25, ZNF2, SDK2, ART4, GGTA1, MAB21L1, CHRNA9, CA12, TTLL8, SH2D4B, TMEM86B, DPPA5, GPNMB, NR2F2, RCN3, YIF1A, EIF3CL, DPRX, SPC24, SLC6A3, TCAP, SYCP3, ARL5C, FGFR1, KLK13,
PLIN5, ANGPTL3, ASPA, ADGRG1, MRO, KLHL41, INSL3, PNLDC1, KCNJ1, SUSD1, EPN3, RBM44, FOSB, STXBP6, CYP1A1, MYPN, MEIG1, UHRF1, LSM4, LPAR5, GOLGA6L4, LEP, BNC1, ZNF843, SLC22A6,
CXCL17, SNX22, RGPD5, H4C11, MMP3

Silenced gene: TUBB4A
